Experiment: SRF MUT MOUSE GSE3181 CREEDSID GENE 851 UP
Species: Mus musculus (genes given as human orthologs)
Database: ChEA3 benchmark signatures
Content: genes that go up after a single transcription factor is knocked out, knocked down or overexpressed (GEO study)

Genes (284):
COX8BP, PCDHGA10, EPHX2, NDUFA6, PRDX1, RSL24D1, RPS27L, RPL7A, ADPRHL1, DHRS7C, GGT1, GPX3, LRRC2, SLC35F5, GNAI2, GARIN1B, UQCR10, PABPN1, MYL1, EIF5A, COX4I1, RPL28, ST6GALNAC2, KCNJ11, TAGLN3,
ACO2, H2BC4, PTGDS, ICAM5, SNHG10, RPL18A, ITM2B, LPL, GNG5, DBI, CIMIP2A, TOMM6, MPC1, TIMM8B, ATP5F1B, H2AZ1, SQSTM1, TTC7B, RGS3, TCEAL9, PRDX6, IDNK, PEBP1, GSTM2, FABP3,
GJA1, SEMA3F, COX7A2, CDC34, ATP5MC1, PPP1R14C, HSP90AB1, NDUFS7, JPT1, MDH1, GRPEL1, GSK3A, CKMT2, NDUFA3, RIBC2, TMA7, OSBP, PRICKLE1, AZIN1, PPP1CA, SMCP, DPYSL3, RPL13A, NDST3, CCND1,
S100A4, DAG1, EPRS1, RPS12, PCBP1, IFNGR2, COX6A1, FAU, SPARC, TCF7L2, VIM, APOE, IFITM3, SULF2, MRPL12, RPS2, ECH1, CD24, CALR, PRPF19, SPTBN1, H2BC13, DMXL2, SLC25A5, MICOS10,
PKP1, COXFA4, H1-2, PSME1, GABARAP, STMN1, HADH, IFITM2, MYBPC3, ATP6V0E1, SEM1, TAX1BP3, MFGE8, CCNG1, INSIG1, DAPL1, PLIN3, SERINC3, PLN, COX19, TLE5, AKR1A1, STK36, MMP2, SATB2,
SPMIP9, MAPK11, TSPAN33, ZMYND10, GNAS-AS1, PLEKHG2, RPS11, RALGPS1, XCL1, GGA2, GRN, CITED2, NEDD8, TRAP1, LYPD4, PCOLCE, PSAP, TUBB2B, PTMA, S100A1, RPL10A, CFL1, TNNI3, PRKACA, TECRL,
TMEM234, DPT, IER3, PRKAR1A, UBA52, TECR, HSP90AA1, ARPC3, CHCHD2, UQCRB, LY6D, SLC6A6, ITM2C, GRINA, SUMO2, EDF1, SPRR1A, GNB2, TNNI1, RPLP1, PPIA, B2M, MT1A, GPAM, EEF1A1,
SLC2A2, RPL19, PGAM1, GPX4, MAP1LC3A, POLRMT, STX16, HRG, PCP4, SERPINF2, ATP5MF, GPRASP3, BMP4, SEL1L3, CDKN1A, PPIB, FEN1, LAMP1, F8A1, PRDX5, NTN4, GLRX5, CD36, AGBL4, SERPINI2,
HIF1A, ETFB, PPP1R1A, MT3, TCERG1L, RPLP0, NDUFA7, IFI27, SPRN, S100A11, TMCO1, LONP1, RPS5, PSMD8, ARHGDIA, ASB11, HNRNPUL1, COX8A, DDB1, CTSA, E2F8, BEX3, COX6B1, TDRD12, LDHB,
DCN, CHCHD10, POU2F2, LCLAT1, CD81, RHOB, SPTAN1, LMTK3, PERP, ACADM, PTN, CDH2, PLIN2, RPL32, ARHGAP36, GPX1, KIFC2, ALCAM, RAB5C, ISCU, NDUFA1, CTSD, HSD17B1, COQ8A, LAPTM4B,
ABHD4, DSP, SFRP2, EPHX1, ATP5MC3, H1-9P, REEP5, LAPTM4A, CD226, SELENOP, FHOD3, UBXN1, TMEM50A, UBC, IDH2, MGST3, SGCA, RPLP2, LGALS1, LSM3, FGFBP1, NAA38, ATP5PO, GPR160, HIGD2A,
ESX1, ZSCAN20, FTH1, OAZ1, COX14, SLC12A8, CDKN1C, CRIP2, SS18L1
